valproic acid-1078
Homo sapiens, Harmonizome dataset CMAP Signatures of Differentially Expressed Genes for Small Molecules

Set type: small molecule perturbation
Association: gene-small molecule associations by differential expression of gene following small molecule perturbation
Measurement: gene expression by microarray

Increased expression (99):
ABCD4, ABHD3, ANKRA2, ARMCX1, ATG13, BBX, BEX4, BNIP3L, CACNB3, CADPS2, CASP7, CCN1, CCPG1, CD47, CEP170, CEP76, CPD, CRY1, CSGALNACT2, CYP1A1, CYP20A1, DBN1, EFNA3, EFNB3, ELK3,
ELOVL4, ELOVL6, ERO1A, FAM114A1, FCHSD2, FHL1, FKBP1A, FOXN3, FSCN1, FYN, FZD1, GPRASP3, GTPBP3, HECA, IFT22, ITGA6, ITM2B, KCNS3, KDM7A, KIF5C, MAGEH1, MANEA, MANSC1, MAP2K5, MAP4,
MAP7D1, MAPT, MATCAP2, MLLT11, MTCL1, MTSS1, MYL12A, NALF2, ORAI3, PAM, PARD6A, PDS5B, PGM1, PHKB, PINK1, PLCH1, PPP4R3B, PRKAR1B, PTPN13, PVR, RAB29, RANBP1, RCBTB1, RLN2, RPL13P5,
SALL2, SFXN3, SLC23A2, SLC4A7, SLC7A1, SMAD6, SMCO4, SNX16, SOAT1, SOCS5, ST3GAL5, STEEP1, STX2, STXBP1, SUGP1, SYT17, TAP1, TMF1, TRAF4, TRIM2, TTC9, WASF1, XYLT2, ZBTB43

Decreased expression (100):
AARSD1, ABHD17B, ACYP2, AHR, AKR1C3, AP1G2, AP5S1, ARHGEF16, ARID3A, ASCC2, BOLA1, C1orf35, CDT1, CEBPZ, CEP85, CINP, CRELD2, DCAF10, DDIT3, DDX31, DESI1, DIP2A, E4F1, ECSIT, EDC3,
EFNA1, EPS8L2, EXOSC10, EXOSC9, FAN1, FIP1L1, GALNT6, GATB, GNA13, HOOK1, HP1BP3, IMMT, ING3, INTS11, IRAK4, IRF9, KAT2A, KATNBL1, KLHL36, KRT8P12, LCP1, LOC100272216, MACO1, MAN2B2, MED22,
METTL16, MPDU1, MYC, NAA10, NAPG, NDC1, NME6, NOP2, NR1D2, ODF2, PALS2, PHC2, PMPCA, POLR1E, PPCS, PUM3, ROBO1, RPS17P5, RPS21, SECISBP2, SETMAR, SLC66A2, SMARCB1, SMG9, SPAG7,
SURF2, TBL1XR1, TBP, TGFB3, THG1L, THOC1, TMEM268, TMEM39B, TOE1, TPRA1, TSC1, TWNK, TWSG1, USE1, VPS37C, WRN, ZBED8, ZFHX3, ZNF124, ZNF248, ZNF254, ZNF33B, ZNF692, ZNF778, ZNF787
